Organism: Homo sapiens
Source: CM4AI KOLF21J CRISPRi Gene Perturbation Atlas, Harmonizome

Up-regulated genes (217):
ABCA8, ACP1, ACSBG2, ADAM8, ADCY4, ADGRA1, ADH1A, AIPL1, AK3, AKR7A3, ALDH3B2, ANKRD60, ANKRD62, ANKRD63, ANXA8, ARHGEF38, ARMC9, ARMH2, ARMS2, ASAH2, ATP13A5, ATP6V0E1, B3GNT8, B4GALNT2, BAX,
BTLA, C1orf141, C1orf53, C1QL2, C7, C9orf50, CACNA1C, CAPN6, CCDC198, CCDC9B, CCT5, CD274, CD5, CEP76, CFAP126, CIMIP2C, CLEC6A, CLRN1, CNST, CORT, CPSF4L, CSF1R, CST4, CTXN2, CUZD1,
CYS1, DAP, DCST1, DCST2, DHH, DHRS1, DIRAS3, DNAH8, DNAJC1, DSG3, DUOXA1, EDAR, ERVFRD-1, FAM153A, FAM90A12, FBXO47, FCRL5, FGB, FNDC1, FNDC9, FOXE3, FYB1, GJA3, GJB1, GLT6D1,
GNA15, GNG5B, GPR149, GPR65, GPR83, GRAP, GREM1, GRIN3B, H2BC1, HACL2, HECW1, HEMGN, HSF4, HYAL3, IFITM5, IL17A, IL31RA, KCNK3, KLHL1, KLK7, KRT17, LAMTOR2, LMOD2, LMX1A, LPA,
LRRC15, LRRD1, LRSAM1, LTF, LY6G6C, LY96, MCHR1, MFAP5, MGAM2, MIDN, MMRN1, MNX1, MPP4, MSX2, MTCL1, MTF1, MUC20, MUC22, MUC6, MUCL1, MYH1, MYLK2, NDP, NEDD9, NLRP6,
NPC1L1, NR2F6, NYX, OR2H1, OTOP1, PCDHA2, PERM1, PIGT, PLA2G12A, POTEJ, PPP1R27, PPP1R3G, PRELP, PROK1, PRSS22, PSKH2, PTK6, PTP4A1, PTPMT1, PTTG1, RABEP1, RASA4, RAX2, RGCC, RGS7BP,
RIF1, RNF113B, RPRM, RS1, RSPH10B, RTP4, RXFP1, RXRG, SCN10A, SERINC1, SERINC4, SGCA, SHCBP1L, SLA2, SLC11A1, SLC1A7, SLC5A4, SLC6A1, SLITRK6, SMIM47, SNAI2, SNX5, SPATA31G1, SPMIP10, SPNS3,
SSR1, TBC1D28, TBX20, TEX101, TFAP2B, THBS3, THEMIS, THSD8, TLE6, TLR4, TMEM275, TNFSF15, TNS2, TOR1AIP1, TRAPPC4, TRARG1, TRIM74, TSHZ1, TTC36, TTC9B, TTR, TUBA3D, TUBB3, UCP3, UGT1A8,
UMODL1, USH1G, WNT11, ZC2HC1B, ZC3H10, ZC3H11B, ZDHHC22, ZFP57, ZIM2, ZNF284, ZNF343, ZNF391, ZNF750, ZNF75D, ZNF8, ZNF98, ZNF99

Silenced gene: ZNF747
